# GSE87144_6_v_1_rorc_mouse

Organism: Mus musculus (genes given as human orthologs)
Source: Harmonizome dataset RummaGEO Gene Perturbation Signatures
Set type: gene perturbation
Association: gene-gene perturbation associations by differential expression of genes across RNA-seq samples from NCBI GEO
Measurement: gene expression by RNA-seq

dmso vitro us pid20985 rna seq 23apr2014 sample type c57/bl6 thymocytes vs rorc ko thymic lymphoma cells mirg1 gfp us pid20985 rna seq 21apr2014 sample type transfection migr1 (RummaGEO, )

Increased expression (82):
ABCB6, ABCG2, ABHD10, AFDN, ARPC2, ASDURF, ATIC, BARD1, BMP7, BMPR2, C1orf116, CAB39, CACNG4, CCDC93, CCNT2, CHRND, CLASP1, CNOT9, CPSF4L, CREB1, CTDSP1, DDX18, DENND2D, DNMBP, DNPEP,
DPF1, DYRK3, EEF1B2, EIF2D, EIF4E2, ELFN2, EPB41L5, FABP5, FARSB, FASTKD2, FZD5, GIN1, GRPEL2, IFT54, IL10, INHBB, INPP5D, INTS4, KLHL30, MAP3K19, MAPKAPK2, MYO1B, MYZAP, NIFK, NOP58,
PBRM1, PHLPP1, PIKFYVE, PNKD, PODNL1, POP1, PPIP5K2, PSMD1, PTMA, PTPN4, RAB3GAP1, RCBTB1, RELCH, RORC, RPE, RPL7, SGPP2, SMARCAL1, SNED1, SP100, STK16, THAP4, TMEM177, TRIP12, TSN,
TTLL4, UBXN4, XRCC5, YOD1, ZCCHC2, ZCWPW1, ZRANB3

Study: GSE87144
Link: https://rummageo.com/term-search?q=GSE87144
